CRCGN013_HEPG2_24H:M04
Homo sapiens, Harmonizome dataset Carcinogenome Chemical Perturbation Carcinogenicity Signatures

isopropanol 5.3 um perturbation at 24 h in HEPG2 (Carcinogenome)

Set type: small molecule perturbation
Association: gene-small molecule perturbation associations by differential expression of gene following small molecule perturbation
Measurement: gene expression by L1000 assay

Increased expression (16):
MAP7, CCNF, ABCC5, PNKP, MAMLD1, HERC6, MINDY1, STK10, INPP4B, HLA-DRA, ADAT1, GATA3, UBQLN2, RRAGA, CCNA1, VAV3

Decreased expression (17):
- ST6GALNAC2 (ST6 N-acetylgalactosaminide alpha-2,6-sialyltransferase 2)
- UGDH (UDP-glucose 6-dehydrogenase)
- LDHD (lactate dehydrogenase D)
- SMNDC1 (survival motor neuron domain containing 1)
- IARS2 (isoleucyl-tRNA synthetase 2, mitochondrial)
- ADI1 (acireductone dioxygenase 1)
- EIF5 (eukaryotic translation initiation factor 5)
- NGRN (neugrin, neurite outgrowth associated)
- PKIG (cAMP-dependent protein kinase inhibitor gamma)
- ZMIZ1 (zinc finger MIZ-type containing 1)
- CXCL2 (C-X-C motif chemokine ligand 2)
- SPAG4 (sperm associated antigen 4)
- CCNB2 (cyclin B2)
- MAPK13 (mitogen-activated protein kinase 13)
- ALDH7A1 (aldehyde dehydrogenase 7 family member A1)
- GNAS (GNAS complex locus)
- DHRS7 (dehydrogenase/reductase 7)
